PTPN12
Homo sapiens, Harmonizome dataset CM4AI KOLF21J CRISPRi Gene Perturbation Atlas

protein tyrosine phosphatase, non-receptor type 12. The protein encoded by this gene is a member of the protein tyrosine phosphatase (PTP) family. PTPs are signaling molecules that regulate a variety of cellular processes including cell growth, differentiation, mitotic cycle, and oncogenic transformation. This PTP contains a C-terminal PEST motif, which serves as a protein-protein interaction domain, and may regulate protein intracellular half-life. This PTP was found to bind and dephosphorylate the product of the oncogene c-ABL and thus may play a role in oncogenesis. This PTP was also shown to interact with, and dephosphorylate, various products related to cytoskeletal structure and cell adhesion, such as p130 (Cas), CAKbeta/PTK2B, PSTPIP1, and paxillin. This suggests it has a regulatory role in controlling cell shape and mobility. Alternative splicing results in multiple transcript variants encoding distinct isoforms. [provided by RefSeq, Oct 2008] (NCBI Entrez Gene Database, 5782)

Set type: gene perturbation
Association: gene-gene perturbation associations by differential expression of gene A following perturbation of gene B
Measurement: gene expression by RNA-seq

Increased expression (209):
VN1R1 CEBPE GDF6 BTNL9 TGM5 FGR TRIM77 PXT1 TLR2 SMCO3 MAGIX KCND3 C2CD4B BTLA GJA4 NPAP1 DERPC WNK4 MYF6 SLC36A2 DHRS9 BMP5 TUBA3D PGR CLEC4C
KLRK1 TNFRSF6B RS1 FBXL8 NTRK1 NDP SCG2 SIX3 SRMS SELPLG MYBPHL PDIA2 SGCA KLLN GALR2 B3GNT6 MISP MAGED4 PLA2G1B RGPD4 TPM1 BSX LRG1 SIGLEC5 NCF1
REM1 DPEP2 TMEM151A KLHL33 KLHL30 SPMIP11 CYP21A2 PTH1R ALDOB TLE7 GMCL2 FAM237B LORICRIN DNAI7 CFAP299 HOATZ MINDY4B H4C3 SMIM43 LOC122526780 CIMIP3 PNMA6F ASB11 NEURL3 PTPRQ
ARL5C CCDC17 IL31RA SCN10A CD79A DMBX1 NHLRC4 TCF24 S100P TIMD4 GATA3 ABCA9 XKR3 FOXC1 SMPX SPDYE13 HHLA2 SLC7A9 CEACAM16 OR4D10 SLCO2B1 LY96 ABCA10 GH1 CHRM1
ARL13A RHAG CD8A SNTN SLC25A52 ANKRD20A1 TBC1D16 NOP14 ZNF541 WFDC9 SERINC4 RBMXL2 ABCG8 APOC2 SPZ1 PSKH2 PCDHGA2 BCO1 DMRTC2 DLX5 PASD1 CD22 LRRC24 SSX3 C18orf63
OPN1LW NPC1L1 RP1 OR51I2 LKAAEAR1 GCNT3 ERICH4 FOXS1 SAP25 PRSS37 DND1 MOBP NKX6-3 CAPSL TMPRSS12 TMPRSS13 PCDHAC2 LAMB3 ARR3 FOXN4 SLC35A1 ANXA5 TAPT1 TMEM74B ATP1A1
ZGPAT AIP ABHD12B HAUS2 NUP54 TPT1 PRRT1B GVQW3 MYL12A CHRDL2 TMEM35B NKRF ANXA13 RPLP0 ZBTB12 FAM110A CSTA SFSWAP CIMAP1D GTF2E2 ZBTB43 SLC22A10 CD19 LCT LRIF1
LBHD1 GDPD4 SFRP5 TNFSF13 RPS12 PDCD2 PIP4P1 MYL11 DHRS4 SNRPA PPP1R18 GLIPR2 NEK8 RRBP1 RER1 MIS18BP1 RILPL1 ALG2 NOL4 UPF3B KBTBD4 MMP21 POLE4 CDC26 MAPKAPK5
MED26 CCNK NCAN GARIN2 SH2D7 ZNF385D IFT38 CNN3 ZNF354A

Decreased expression (106):
MICU3, CRTC2, COL9A2, DUSP26, FAM181B, FIGNL2, PCDHGB1, TCEA3, LMBRD2, CCL25, FOXP3, ISLR2, BATF2, C5orf46, GALNT5, ACKR2, ARGFX, RERGL, GCM2, CRYGB, TRPV5, GCKR, ACP7, PLCZ1, RAB36,
KDM4B, POU2F3, SLC25A34, EDAR, SIGLEC15, CTXN2, CYP2E1, PBRM1, NRROS, WNT3A, MYO1A, PTGFR, ALOXE3, OLFM3, RBM44, PTPN12, GORAB, ECEL1, TNKS2, ABLIM1, ATP8B1, PCBP4, ZNF438, DDHD1, WDR81,
CBLC, ADCK5, ZMYND15, KLHL34, XK, PRKN, ASPHD1, RNF169, KLHL17, RRP8, EDRF1, DENND11, KISS1R, GRPR, ZNF429, PHLDA1, ZNF100, FBXO34, TMEM45B, CCDC170, DNAJB7, IFI16, UPK3A, CARMIL3, BTBD7,
HAPLN2, PRAM1, ETV7, GRIN2C, STOML1, ZNF768, NPAS1, PIAS2, BRD2, TRMT10A, KCTD7, TCEANC, ZNF135, AMDHD2, BCOR, KAT7, POLQ, RAD50, CABYR, PRRG2, ACSF2, EYA2, PLAC8, PELI1, IQCB1,
SAMD4A, KPNA7, CCNA2, NFYA, CFAP20DC, PLXNB1
